Set: BB-32-IZ10_0.01uM
Species: Homo sapiens
Database: Harmonizome dataset NIBR DRUG-seq U2OS MoA Box Gene Expression Profiles
Description: Dose=0.01uM (Novartis)
Set type: drug perturbation
Association: gene-drug perturbation associations by differential expression of gene following drug perturbation
Measurement: gene expression by RNA-seq

Increased expression (10):
- AMHR2 (anti-Mullerian hormone receptor type 2)
- RPS9 (ribosomal protein S9)
- RPS10 (ribosomal protein S10)
- TIMP1 (TIMP metallopeptidase inhibitor 1)
- NME1-NME2 (NME1-NME2 readthrough)
- RHOG (ras homolog family member G)
- LSM7 (LSM7 homolog, U6 small nuclear RNA and mRNA degradation associated)
- FAU (FAU ubiquitin like and ribosomal protein S30 fusion)
- UFSP1 (UFM1 specific peptidase 1)
- ADCK5 (aarF domain containing kinase 5)

Decreased expression (12):
MRPL49, FOXM1, FAM20C, TMEM14B, ALDH1B1, GNS, GLIPR2, PAFAH1B1, JMJD7-PLA2G4B, MGME1, ITPKA, HNRNPA2B1
